# LJP008 A549 24H-pracinostat-3.33

Organism: Homo sapiens
Source: Enrichr library LINCS L1000 Chem Pert
Set type: genes differentially expressed after treatment with a drug or compound
Resource: https://clue.io/

Up-regulated or higher (185):
AAMDC, ADAMTS5, ADCY9, ADIRF, ALDOC, APLP2, ARG2, ARHGAP29, ASMTL, ASS1, ATF3, ATG2A, ATP6V0B, ATP6V0D1, BLNK, BSG, BST2, BTBD3, CAP1, CARMIL1, CASP9, CBLB, CCNA1, CCNG2, CD36,
CD55, CDKN1A, CDKN1C, CFD, CHGB, CITED2, CLTB, COL1A1, CORO1A, CPVL, CREB3L2, CRISPLD2, CSTA, CTNNA1, CYB5R1, CYB5R3, CYFIP2, DCXR, DHRS2, DNAJB2, DNM3, DSP, DUSP10, DUSP14, DUSP6,
EGR1, ENPP4, EPHX1, EZR, F11R, FABP4, FADS3, FAM117A, FBXO2, FOXO4, FUCA1, GDPD5, GM2A, GNAI2, GNAZ, GNS, GPRC5B, GPX3, GPX4, GRAMD2B, GRN, H1-0, H1-2, H2AC11, H2AC6,
H2BC12, H2BC12L, H2BC5, H2BC7, H3C10, HDAC5, HECA, HK1, IFI30, IFI6, IFIT1, IFNGR1, INSIG1, INSR, IRF7, ISG15, KIF1B, KIF5C, KLHL24, L1CAM, LAPTM4B, LGMN, LIMA1, LPIN1, LRCH4,
LTA4H, MAF, MAOB, MAPT, MGST3, MLF1, MPC1, MT1X, MT2A, MXI1, NDRG1, NEU1, NFIL3, NHERF1, NME7, NOSIP, NOTCH2, NPC1, NPC2, OAT, OPTN, ORMDL2, PAPSS1, PBXIP1, PCMT1,
PCSK1N, PEG3, PELI1, PLA2G15, PLA2G2A, PLCG2, PLEKHB1, POR, PRAF2, PRKAR2B, PSAP, PTPN1, RAB11FIP1, RABGAP1L, RBKS, RCAN1, RHOA, RPS6KA1, RRAGD, RTN3, RUNX3, SC5D, SCGB2A2, SCPEP1, SCYL3,
SEC24A, SERINC3, SERPINE2, SKIC2, SNN, SPINK2, SPINT2, SPTLC2, SST, STAR, STAT3, SULT1C2, TACSTD2, TCEAL2, TCF7L2, TECR, THEMIS2, TIAM1, TIMP2, TIMP3, TM7SF2, TNFSF9, TPST2, TUBB2A, TUBB2B,
TXNIP, UBE4A, UCP2, VAT1, VWA5A, WASHC4, WDTC1, WIPI1, YPEL5, ZFP36

Down-regulated or lower (174):
UBE2J1, ZWINT, TNPO1, LAMC1, CD99, COL4A6, MTERF3, IFI16, P4HTM, CTPS1, CKAP4, SELENBP1, FOXM1, MRPS30, HOPX, PLBD1, FANCL, SORBS3, NBN, SENP6, YWHAE, ANP32B, SRSF7, KCTD15, PDE4B,
MOXD1, RPIA, GEMIN4, RBPMS, CXCL11, SLC7A11, RFC3, AGR2, DENND1B, AURKA, MAD2L1, LMNB1, TYMS, FGA, HMGA2, TPBG, CAMK2N1, XBP1, TLCD3A, SLC25A37, TP53, PAICS, HDGFL3, CDK1, ADI1,
PBK, SDC1, EDN1, AKAP8, FKBP11, ANK3, PPIF, NME4, TRAF5, UBE2C, COL5A1, PFAS, HNRNPA3, RGS5, GALNT7, IDO1, PLK1, AKR1C1, GUCY1A1, IPO5, LY6D, MTHFD1, PSMD10, RBM3, MRPL15,
SCRN1, HSPA8, COL4A5, CRYZ, IGFBP4, RCN1, DKK1, SRC, HDDC2, LTF, HJURP, MCM3, SLC35F2, CCNA2, TFDP1, NIBAN1, TPM1, TTK, HSPH1, GZMB, S100P, NSD2, ITGB5, TRIP13, SERPINA1,
CDC25A, EIF5A, DTL, RRM2, SUV39H1, PHF11, HMGB2, NPAS2, MAST4, TGM2, SLCO1B3, ESR1, CA12, WEE1, MUC5B, GSTO1, NRIP1, LCN2, MLLT11, SPAG7, ADM, TCERG1, JADE2, COL4A2, MCM4,
MLPH, LRRC41, EPCAM, NETO2, PDZK1IP1, STEAP1, ZEB1, POLE2, ECPAS, CHORDC1, MCM2, CCL2, NES, AK4, CCDC86, FOSL1, STC2, GLI2, CXCL5, ALDH3A1, RGCC, DCTD, GINS2, MCM5, BCHE,
SPR, SLC25A15, DUSP4, CHEK1, TSKU, GSAP, NRP1, MAP4K4, CTBP1, LEF1, ALDH5A1, PRSS23, LAMB1, CEACAM6, RAD23B, PUS7, SLC25A13, PCLAF, SLC47A1, PLAT, CXCL10, LMNB2, XPO7, SPRY2
